# HBV_human_HepG2_GSE4549_microbe:24

Organism: Homo sapiens
Source: Enrichr library Microbe Perturbations from GEO
Set type: genes differentially expressed after infection
Resource: http://www.ncbi.nlm.nih.gov/geo/

Up-regulated or higher (321):
GLB1, CP, LOC100505727, STAU1, H3P6, HDAC1, LOC100505937, MMD, VIL1, RNF128, SQLE, CCNB1IP1, BNIP3, BORCS7, PTMA, PLOD2, FDPS, NID1, MPLKIP, SERPINA7, AKR1C3, TMEM123, RPL26L1, LAPTM4A, TPT1,
IRF2BPL, NBPF11, SLC25A33, CNOT11, SELENOP, PLIN2, SCOC, RELN, CNN3, NRIP1, SUMO1, TSPAN6, NME7, DSP, RTN4, RBP4, PROM1, MTTP, PRXL2A, SRP9, PEBP1, PPP1CC, APEX1, FDFT1, TMT1A,
AFP, PAH, YWHAQ, RFK, RPS20, SLC20A1, GALM, MALAT1, SNHG8, PIGZ, RPN2, NOL7, LINC00261, SNURF, INHBE, SNHG1, RAB6A, NAA20, CIAO2A, B4GALT1, WAC, AGT, DYNLT1, CYP51A1, IARS1,
NDRG1, PCYOX1, ASGR2, SC5D, RARS1, ENOPH1, F10, SLC1A2, LOC728825, SNHG32, KLF10, PSME1, PLEKHA1, CAMLG, PABPC3, C5orf15, GGH, GET1, TRIB3, RAB10, RPS25, SCD, PCSK9, FAM169A, FADS1,
PCK2, DKK1, DPM1, LYPLA1, RBM6, HLA-A, ERH, FABP1, RPL19, RPS13, DHCR24, MAN2A1, GGA1, HYAL1, TXNDC5, CRYZ, FMO5, LBR, TMEM181, SHLD2, COL27A1, EPCAM, GLO1, RPSA, PANK3,
AGTR1, ANGPTL8, RPL39, GPAM, TOX3, PSMB1, NOP58, OSBPL9, MORF4L1, AKR1C2, GADD45A, RPL26, NBPF15, HADHB, UGT2B28, H2BC12, LAMA5, SF3B1, GTF3C6, AK3, GTF2B, ECHS1, CYP4F2, F5, HSD17B7,
PDZK1, CNIH1, TMA7, IGF2BP2, RPS3A, HMGCR, KIF5B, SLC17A2, PTP4A2, HNRNPA1P10, BIRC2, MRPS21, STEAP1, ST13, SNX6, SEC22B, CCNL2, UGT2A3, SERPINF1, RPS8, PGRMC1, NUCKS1, HNRNPH1, SPCS1, EEF1B2,
EIF3E, TMEM97, SRSF9, PSMA7, UGT2B4, SLC25A5, RXYLT1, NPM1, ITGA6, PNN, APP, ADH6, FTH1P5, ABCA1, GAS5, CLGN, MXI1, HMGN1, PRDX3, RPL6, RPL5, SRP14, CCL20, ACSL3, HMGN3,
DEK, WWP1, SNHG19, HLTF, RPL7, FGB, APOH, SSB, KLHDC2, ARLN, CFL2, LOC100505497, SELENOF, PPT1, HIF1A, KTN1, BNIP3L, IGFBP1, RPS27, PEG3, TF, RNF149, EPHX1, MT-CO1, NCOA4,
SEC23A, UBE2E3, CYC1, ITIH2, RPL22, SERINC1, XBP1, ACAT2, APOB, MDH1, PKD1P1, BAAT, DDX5, C3, PLG, HSD17B11, COCH, CS, PTTG1IP, NT5C3A, UGDH, TFPI, DLK1, CAMK2N1, SKP1,
FGL1, SERPINA5, PNRC1, MINPP1, SNRPG, PPA1, ATP1B1, MAN1A1, RDH11, RPL15, CPB2, CDO1, FGG, MRFAP1, VAMP3, BMI1, A2M, ACSS2, YWHAE, ENPP2, RPS23, GOLPH3, PHB2, ZFAS1, RPL7A,
UQCRB, ANP32B, HNRNPK, LOC100507328, LOC440983, ITM2B, HSP90AA1, SEPTIN9, ATP5F1C, YWHAG, DENND10P1, PEG3-AS1, ELOVL6, VEGFA, PFN2, TOB1, IDI1, UBAP2, SLC38A2, DDIT4, RPL7L1, OAT, TBCA, CADM1, CD164,
SOX9, RPL27, SEPHS2, C6orf62, SERINC5, SNX5, HNRNPA3, CES1, POMP, IL17RB, MSMO1, RPL36AL, LASP1, BKGD, PSMA4, A1CF, PPP1CB, ADH5, PDHB, FGA, ABHD3

Down-regulated or lower (279):
ABCC2, ACADVL, ACSL5, ACTB, ACTG1, ADIPOR2, ADRM1, AHCY, AKAP12, ALDH18A1, ALDOA, AMBP, ANG, ANXA2, ANXA5, APLP2, APOA1, APOA2, APOC2, APOC3, APOM, ASGR1, ATP5MJ, ATP5MK, ATP6V0C,
ATP6V1E1, AUP1, BAG6, BANF1, BCAP31, BCL2L1, BEX3, BMP4, BSG, C14orf119, CDK7, CFL1, CHCHD10, CHCHD2, CHST15, CIDEB, CKS2, COASY, COX5B, COX6A1, CPED1, CPNE1, CRYBG1, CTSA, CYSTM1,
DAD1, DCAF6, DCXR, DDB1, DEPP1, DNAJC12, DPYSL2, EDN1, EEF1D, EEF1G, EEF2, EGLN3, EIF1, EIF4A1, ENO1, ENO2, EPAS1, ERP29, ERRFI1, ETFB, ETV4, FAM162A, FAM47E, FARP1, FAU,
FHL2, FLNB, FST, GABARAPL2, GAPDH, GDE1, GLRX, GLUD1, GLUD2, GMDS, GOT1, GPI, GPX1, GPX2, GPX3, GPX4, GSTO1, GTF2IP1, HAUS4, HGS, HIGD1A, HNRNPC, HPCAL1, HPD, HSP90AB1,
HSPA1B, HSPA8, HSPB1, HYOU1, IARS2, ID1, ID2, IER3, IFITM1, IFITM2, IGFBP2, IL32, INSIG2, ISM2, ITGB1, ITIH3, JAG1, KRT18, LCN15, LGALS1, LGALS3, LGALS3BP, LOC100505584, LPCAT1, LSM7,
MAPK6, MGST2, MIF, MRPL27, MT-CO2, MT-ND2, MT-ND3, MT1E, MT1H, MT1HL1, MT1X, MT2A, MYC, MYL6, MZT2A, NDUFA1, NDUFA13, NDUFS5, NFE2L1, NHP2, NME1-NME2, NOMO2, NONO, NOP10, NORAD,
NPC2, NR0B2, OAZ1, OPTN, ORM1, ORMDL3, OST4, OXA1L, P4HB, PCK1, PEG10, PERP, PFDN5, PFN1, PI4KAP1, PKM, PLAC8, PLCXD1, POLR2E, POLR2J, PPIA, PPIB, PPIF, PPP4C, PRDX1,
PRDX5, PSAP, PSMB3, PSMB4, PSMB5, PSMB6, PTPRO, PTTG1, RAB34, RAB5IF, RACK1, RAN, RNASEK, RNASET2, RNF181, RPL11, RPL12, RPL13A, RPL13AP6, RPL18AP3, RPL23, RPL23A, RPL28, RPL29, RPL32,
RPL35A, RPL36, RPL37A, RPL4, RPL41, RPL8, RPL9, RPLP0P6, RPLP2, RPS12, RPS15, RPS16, RPS17, RPS18, RPS19, RPS2, RPS21, RPS24, RPS29, RPS3, RPS4Y1, RPS5, RPS6, RPS9, S100A16,
S100P, SEC13, SERPINA6, SERPINE1, SERPINE2, SF3B5, SH3YL1, SLC13A5, SLC16A3, SLC25A3, SLC25A6, SLC2A14, SLC2A3, SLC6A8, SLIRP, SNHG16, SNHG29, SNRPD2, SOD1, SORL1, SSR2, SSR4, SSUH2, SULT1A1, SULT1A4,
SURF4, TGFBI, TM4SF1, TM4SF5, TMBIM1, TMEM147, TMSB10, TNNI2, TPX2, TRMT112, TTR, TUBA1B, TUBA1C, TUBB, TUBB3, TUBB4B, UBA52, UBC, UBE2C, UQCR10, UQCRC1, UQCRH, UQCRQ, VAMP8, VAT1,
VDAC2, VKORC1, VPS25, YBX1

Study: GSE4549
